AB-47-BS00_10uM
Homo sapiens, Harmonizome dataset NIBR DRUG-seq U2OS MoA Box Gene Expression Profiles

Dose=10uM, Hydroxyurea, Ribonucleoside-Diphosphate Reductase Inhibitors;Antimetabolites;Nitric oxide donor targeting RRM1 (Novartis, 3657)

Link: https://pubchem.ncbi.nlm.nih.gov/compound/3657
Set type: drug perturbation
Association: gene-drug perturbation associations by differential expression of gene following drug perturbation
Measurement: gene expression by RNA-seq

Increased expression (1):
PLPPR1
